Organism: Homo sapiens
Source: Enrichr library L1000 Kinase and GPCR Perturbations
Set type: genes differentially expressed after knockdown, knockout, mutation or overexpression of the named gene
Resource: https://clue.io/

Up-regulated or higher (300):
COX10, NOC2L, LOC730227, IFNA6, SLC17A4, PDGFB, RIMS2, LINC01558, FBXW10B, AP4E1, CRHR2, CLDN11, CAT, HS3ST3B1, PHF24, VPS33A, SLC26A3, SH2B1, DCAKD, DNAJC17, TTPA, MAGOH2P, LRCH1, RPS10, NOX3,
HNF4A, LRRC37BP1, HCG4B, HNF4G, TRMT11, NEURL1, ZNF771, CLCN2, SSH3, CCT8L2, NMBR, NXPE4, ARSD, RORB, TRPM3, CRYBA1, CHRNA10, CACNA1G, SLC5A7, CIITA, HLA-DOA, LINC00837, LINS1, YY2, GDPD2,
PEX16, COA4, RARS2, CHRNA6, CPNE6, LCOR, FN3K, IFT54, SLC12A4, KLHL22, ADCY10, GPR75, HCN4, EVI5, DTNB, GJC2, ZNF576, ZNF157, AVL9, NR1I2, PSEN2, WAPL, R3HCC1L, UBE3A, FCGR1A,
HIVEP3, POFUT2, HLCS, RAD52, EEF1A1, SCAND2P, HTN1, ONECUT1, AGPAT3, PPIA, GART, RRP8, LOC100130331, SLC4A5, PAK6, DVL2, ERAP1, RUNX2, MYL9, ALDH1L1, RPS23, TAFAZZIN, FAM163A, AP5Z1, CCDC82,
CAB39L, TXNRD1, ZNF221, URB1, ADRA1A, XYLB, FETUB, CD28, MUS81, EYA3, SLC39A9, BRSK2, KCNJ9, JRKL, TRHR, ULBP1, ANKRD40CL, B3GALT1, ZFPL1, RGS6, RAB7A, EIF5A2, F2RL3, IL26, OR52A1,
GPX5, RNPS1, ST8SIA5, SMIM2, CHRNB4, MRM1, CDX2, NPY2R, PDE6B, JAK3, PPP4R4, PDE12, MARK2, MTNR1B, TRAV8-3, SP3P, EPHA1, TBX6, PRAMEF10, VIPR2, HEXA-AS1, PVT1, IFNA10, CAPN2, SLC9A3,
CCDC87, BTRC, GRIA1, MAL, WHRN, ITSN2, PPARA, UCP1, ZBTB7C, OSBPL7, RHO, RPS20, ZNF549, RPLP0, RPL7A, PTPRU, AZGP1P1, PPP4R2, GNAT3, CD4, IGH, NEU2, IL12A, TMC7, AGRP,
MCM3AP, LETM1, RPS4X, AAK1, ZNF174, FASTKD4, RPS24, MTRF1, CFAP410, CPLANE2, NR2F6, API5, SRRT, ASMTL-AS1, RGS7, BTNL3, PFDN6, GPR31, RRP1, ACOT11, BSN, TAOK2, CFAP43, DISC1, LOC100507164,
PHKG2, PRDM10, IL17A, LOC440792, RORC, TTC22, NR6A1, RPS15, PPEF2, RPL27, TBR1, DKFZP434A062, OR3A1, KLHL12, ESRRA, FAIM2, RNF39, KIAA1654, GOSR2, SIGLEC8, NYX, TBX1, CCL23, MRPL12, OR2J2,
ZBTB22, HECW1, ATXN7L1, PRKAG2, GPLD1, SHC3, CFAP74, ANXA2P1, RPL41, XIAP, RPL23A, CDC14A, RAPSN, BICDL1, GBX1, CFAP70, KLHL25, ACKR5, KCNC2, CLDN14, ZSWIM1, ZKSCAN5, ADAM18, KRTAP4-7, PIWIL2,
DLGAP2, TAF6L, MPIG6B, GRIN2C, HSD17B3, CNOT4, ANKS1B, LPAL2, TUBGCP2, EFR3B, RUNX1, GRM8, SPATA31C2, RPS18, PTPRO, MASP2, LOC100507009, FOXD2, GARNL3, DIAPH2-AS1, E2F2, PFKL, P2RY4, DKFZP434C153, CDK13,
EEA1, CT62, CDH20, DYRK1A, RFX3, RXFP3, CTAGE1, TAAR5, LFNG, OR1E1, NPHP1, RBPJL, WSCD2, CYLC1, OTUB1, NEUROD4, EXTL1, TAS2R14, AKIRIN2-AS1, CHRNB3, PEX11A, TNR, GFM1, ACTA2, RPS28

Down-regulated or lower (300):
KIF24, ICAM1, SGCD, OPRL1, PPP1R2C, RPS29, GABRR2, BEAN1, SLC19A4P, FGF18, NENF, TINF2, GPR25, PKMYT1, BAP1, PRKN, BIRC5, PACC1, ZNF280A, SCMH1, CACTIN, SGF29, ENTPD2, PFN1, HTR7P1,
RFX2, PPY2P, ATP2A1, TUBB7P, CHAF1A, EFNA4, GLP2R, LHX5, MELTF, FANCC, CDK2AP2, THOC5, DNAJC4, ZNF467, EVPL, AMIGO2, ATP5F1B, CHIA, PPP2R5A, H2BC11, AUNIP, ITGB5, OGG1, LRRC20, BFSP1,
ERC2-IT1, HAUS5, RNF31, PDCL, CDC40, WIPI2, GCNT4, SUZ12, UCP3, TFDP3, POLR2I, NUP88, CEP152, PIK3C3, HTR1A, CTDSPL, MYOZ3, SUZ12P1, TMEM97, SLC2A11, IRF2BP1, TNK2, RAD51, SDF2, PPP1R12A,
MAP7D3, MFAP3, JPT2, TP53TG5, SCN5A, RTL10, CORT, IBA57, CCNJ, ZFTRAF1, FRS3, MRE11, DGKE, MAGEL2, LRRC75B, PLEKHH3, APPBP2, VWA7, BARX2, LOC729164, HTR1D, POLE, ACR, SNTG2, BRD7P3,
LYZL6, PLK4, SLCO5A1, KRT76, FAABTP, PLA2G3, CENPO, POLDIP3, SNN, GUCA1B, RGS11, APPL2, GNAS, CEP104, FGF16, PTPN12, PGAM2, CEP72, MYF6, SAA3P, DPF3, POMT1, RIF1, ROS1, SCN10A,
FSTL4, OR1G1, USP49, LRAT, MCM3, UBE2I, LMF2, SCTR, MEGF6, SPINT3, ABCC1, LY9, CUBN, RNF122, SLC2A4RG, AHCYL1, PCNA, IL36R, C3orf36, STXBP6, RXRG, DDX54, MMP20, CDK19, TROAP,
COQ8B, TFEB, ANGPT4, KRT38, FANCA, HOXC13, SLC67A2, MIOS, CNOT9, GRIK3, TRAIP, DLX4, TRDN, FAM110D, NIN, TES, ACSM1, SEC14L4, ANKH, INTS7, CHST12, LRRC8E, LOC57399, ZMYM5, DCLK2,
EXD3, ACTN2, SLC25A23, UTS2, AOC2, NCAPH2, CHMP4A, NCLN, DRG1, ANAPC1, HJURP, KIR2DS5, GABRR1, TIMELESS, RAB40B, KRT36, LRCH3, CDKL2, RASAL2, TMX4, RNF13, TXNDC9, FAM106A, TPM1, CDKN2A-AS1,
CDC25C, FAM234B, NAA80, MLH1, NCR1, SOX12, KRT37, FGF8, MTMR14, APBB1, KRT3, GDF15, SLC6A6, UBA2, HFE, TMEM238L, ZNF16, BMP15, KIFC3, MAK, IL17RC, FOXL1, MPC2, CDKN2B, BLMH,
NKX6-1, TSSK1B, DCAF15, MYOC, ASF1B, BTBD7, PPIL6, ABHD14A, LOC100131532, KIR3DX1, ZNF821, CYP20A1, POLR2L, EXOC6B, ZSCAN12, RS1, FZR1, XRCC6, ADRA1D, DARS1, XRCC3, LEMD3, R3HDM1, CRYGB, MYH15,
SNX27, SGCB, DNAJC22, MYDGF, CACNG5, HPRT1, NKX2-8, OR3A2, PISD, RND1, BRF1, PHC3, ZNF223, RYR1, SLC9A7, PHKG1, NFKB2, RETREG2, BMP8B, CBLN1, HMG20B, DUSP13B, NTN1, UBE4B, TUBGCP4,
FBXO21, GPATCH1, ZBP1, GOLGA8G, CCDC57, KCNQ4, NCAPH, MYO6, SDHB, VEZT, CENPM, HOXD12, JPH3, ESPL1, TCF3, TRMT9B, CDC23, IARS2, PPP1R3A, UMPS, RPL3L, HLA-E, P2RY10, POLQ, METTL22

Set: CXCR4 knockdown 96h A549
